Organism: Homo sapiens
Source: Enrichr library LINCS L1000 Chem Pert
Set type: genes differentially expressed after treatment with a drug or compound
Resource: https://clue.io/

Up-regulated or higher (26):
CDC40, CACYBP, FAM149B1, PTK2B, CEP97, CEP83, CA14, CPNE1, CR2, DNAJC9, MELK, AZI2, RPP38, OSER1, APOE, CDK2, MAPKAPK5-AS1, MNAT1, ACSBG1, HSD17B11, GYS1, APOBR, ADAMTS7, CD44, NALF2,
ADH5

Down-regulated or lower (21):
IPO7, KRT5, ITGA8, CXCR4, RPAP1, KCND3, IL12A, NOC2L, CUL9, CPNE3, BIRC3, SYNRG, BTF3P11, PLXND1, IFNGR1, ITGA2, LOC100170939, ITGB4, CMPK1, GNAI3, METTL4

Gene list: CPC019 HT29 6H-BRD-K86899078-10.0
